# SLC7A2

Organism: Homo sapiens
Source: CM4AI KOLF21J CRISPRi Gene Perturbation Atlas, Harmonizome

Up-regulated genes (284):
A1CF ABCA9 ABCC9 ABCD4 ABCG8 ABHD1 ACAA2 ACAP2 ACRBP ACSBG2 ACTL8 ADAM7 ADAMTSL5 ADGRF1 ADM5 AHSG AMIGO3 ANXA2R AOC3 APOA2 APOA5 AQP3 ARSL ASAH2 ASAP3
ASDURF ATP5F1C ATPAF2 AZIN2 B3GNT9 C10orf67 C10orf71 C17orf113 C1QTNF9B C2CD4B C3orf22 C6orf120 C9orf57 CARNS1 CBY2 CCDC17 CCDC27 CCDC82 CCNO CD70 CD96 CDH26 CEMIP CENPN CEP162
CHRNB3 CIMAP1D CIMIP2B CIMIP4 CITED1 CLDN34 CLEC1B CMTM5 CNGB1 CNNM1 COL19A1 COL9A2 COMT CORO2A CRTAC1 CTDSPL CTXND1 CXCR6 CYP27A1 DDX53 DEPP1 DERPC DES DLL4 DNAJC4
DNAJC5B DNTT DYRK3 EGR2 EIF3CL ELF4 ENTHD1 ERFE ERVFRD-1 ESPN ETFBKMT FAM110D FCN3 FGL1 FIRRM FOLR3 FOXE3 FOXP3 FREM1 FTH1 FZD9 GABRA6 GABRR1 GARIN1A GBA3
GLT6D1 GLYAT GMFG GPR6 GPRC6A H2BW2 HAL HAS1 HBP1 HGD HLA-DQB1 HLX HMGCLL1 HNRNPUL2 HOOK3 HS2ST1 HSD17B8 IDI2 IL19 IL31RA IL32 IL4I1 IL7R ITGA2 ITGAD
IZUMO4 KCNA5 KCNA7 KCNJ8 KCNRG KDELR3 KRAS KRT18 KYNU LAMB4 LAPTM5 LARP7 LAT2 LGALS2 LGALS9 LITAF LOC107986837 LOC114841035 LPAR5 LRRC74A LY6K MAEL MAP1LC3C MAP3K7CL MINDY4B
MINPP1 MLC1 MPPED1 MRRF MTA3 MTCH1 MUC1 MYCT1 MYH13 NDP NEMF NETO1 NME2 NME4 NME6 NOL7 NOTCH2NLR NPAP1 NPIPA7 NR1H2 NUPR1 OOSP1 OPRK1 OR10A2 OR1L6
OR3A1 OR9H1 OVOL2 PARP10 PAX3 PCDHA5 PCSK1 PCYOX1L PDF PGPEP1L PHB1 PLA2G4B PLCZ1 PLEKHG7 PMP2 PNMA6A POMGNT2 PPAT PPP1R3G PRR29 PRSS38 PRSS51 PSMD9 RAB7B RASSF10
RAX RBM24 RGS4 RNF222 RPL11 RPL24 RPL39 RPL5 RPL7 RPLP2 RPS12 RPS8 S100A13 SAT1 SCARA5 SCN7A SCNN1G SCRT2 SEC62 SEMA4C SF3B2 SFTA2 SGCA SHC4 SIGLEC11
SLC22A24 SLC25A19 SLC39A10 SLC39A4 SLC43A3 SLC6A13 SMIM17 SMIM5 SMTNL1 SNRPA1 SNTN SOX18 SPHKAP SPINT4 SPNS3 SRP54 SSBP1 STAMBPL1 STRAP SUMO2 SYNPO SYT5 TALDO1 TBXA2R TEKT3
TGM7 THEM5 TMCC3 TMEM176A TMEM223 TMEM233 TMIGD3 TMOD3 TNFRSF1B TOMM5 TPTE TRIM50 TRPM2 TTC9B TULP4 UBE2R2 UNC13C UPK1A UQCRH VPREB3 VSTM1 VTCN1 WDR64 WFDC13 WNT16
ZBTB16 ZGLP1 ZMAT4 ZNF239 ZNF32 ZNF436 ZNF518B ZNF671 ZNF726
